Organism: Homo sapiens
Source: Harmonizome dataset Tahoe Therapeutics Tahoe 100M Perturbation Atlas
Set type: drug perturbation
Association: gene-drug perturbation associations by differential expression of gene following drug perturbation
Measurement: gene expression by RNA-seq

Increased expression (100):
- HSP90AA1 (heat shock protein 90 alpha family class A member 1)
- HSP90AB1 (heat shock protein 90 alpha family class B member 1)
- PABPC1 (poly(A) binding protein cytoplasmic 1)
- MYH9 (myosin heavy chain 9)
- IGFBP3 (insulin like growth factor binding protein 3)
- ITGA2 (integrin subunit alpha 2)
- DSPP (dentin sialophosphoprotein)
- PLEC (plectin)
- ZSWIM6 (zinc finger SWIM-type containing 6)
- APLP2 (amyloid beta precursor like protein 2)
- RPL19 (ribosomal protein L19)
- PPP1R15A (protein phosphatase 1 regulatory subunit 15A)
- ARRDC3 (arrestin domain containing 3)
- HNRNPA1 (heterogeneous nuclear ribonucleoprotein A1)
- HSP90B1 (heat shock protein 90 beta family member 1)
- STAT1 (signal transducer and activator of transcription 1)
- FBXO32 (F-box protein 32)
- TRIO (trio Rho guanine nucleotide exchange factor)
- DTNA (dystrobrevin alpha)
- LAMB3 (laminin subunit beta 3)
- EXT1 (exostosin glycosyltransferase 1)
- EEF2 (eukaryotic translation elongation factor 2)
- LDHA (lactate dehydrogenase A)
- ABL2 (ABL proto-oncogene 2, non-receptor tyrosine kinase)
- TPM3 (tropomyosin 3)
- NAV2 (neuron navigator 2)
- MSN (moesin)
- VIM (vimentin)
- EEF1G (eukaryotic translation elongation factor 1 gamma)
- KRT18 (keratin 18)
- GOLGB1 (golgin B1)
- FLNA (filamin A)
- G0S2 (G0/G1 switch 2)
- PARP14 (poly(ADP-ribose) polymerase family member 14)
- MCL1 (MCL1 apoptosis regulator, BCL2 family member)
- TMSB4X (thymosin beta 4 X-linked)
- HDAC9 (histone deacetylase 9)
- NPM1 (nucleophosmin 1)
- FNIP1 (folliculin interacting protein 1)
- GBE1 (1,4-alpha-glucan branching enzyme 1)
- ENO1 (enolase 1)
- RNF213 (ring finger protein 213)
- CALR (calreticulin)
- MX1 (MX dynamin like GTPase 1)
- ABTB2 (ankyrin repeat and BTB domain containing 2)
- RPL7 (ribosomal protein L7)
- FN1 (fibronectin 1)
- RPS12 (ribosomal protein S12)
- HSPA8 (heat shock protein family A (Hsp70) member 8)
- GRB10 (growth factor receptor bound protein 10)
- CSNK1A1 (casein kinase 1 alpha 1)
- TNFAIP3 (TNF alpha induced protein 3)
- EGR1 (early growth response 1)
- SPTAN1 (spectrin alpha, non-erythrocytic 1)
- TACSTD2 (tumor associated calcium signal transducer 2)
- DYNC1H1 (dynein cytoplasmic 1 heavy chain 1)
- JARID2 (jumonji and AT-rich interaction domain containing 2)
- MAP1B (microtubule associated protein 1B)
- LAMC2 (laminin subunit gamma 2)
- MYO5B (myosin VB)
- CD44 (CD44 molecule (IN blood group))
- YWHAZ (tyrosine 3-monooxygenase/tryptophan 5-monooxygenase activation protein zeta)
- RAB7A (RAB7A, member RAS oncogene family)
- CTSB (cathepsin B)
- KIAA1217 (KIAA1217)
- SEC31A (SEC31 homolog A, COPII component)
- CANX (calnexin)
- MACF1 (microtubule actin crosslinking factor 1)
- MYO1E (myosin IE)
- RPS17 (ribosomal protein S17)
- RAI14 (retinoic acid induced 14)
- SLC2A1 (solute carrier family 2 member 1)
- IFI27 (interferon alpha inducible protein 27)
- AHNAK2 (AHNAK nucleoprotein 2)
- ERBIN (erbb2 interacting protein)
- EIF2AK2 (eukaryotic translation initiation factor 2 alpha kinase 2)
- VEGFA (vascular endothelial growth factor A)
- MACC1 (MET transcriptional regulator MACC1)
- ARIH1 (ariadne RBR E3 ubiquitin protein ligase 1)
- LPP (LIM domain containing preferred translocation partner in lipoma)
- FLNB (filamin B)
- P4HA1 (prolyl 4-hydroxylase subunit alpha 1)
- RAB11FIP1 (RAB11 family interacting protein 1)
- AGAP1 (ArfGAP with GTPase domain, ankyrin repeat and PH domain 1)
- RCOR1 (REST corepressor 1)
- MYO10 (myosin X)
- DST (dystonin)
- FOS (Fos proto-oncogene, AP-1 transcription factor subunit)
- SCFD1 (sec1 family domain containing 1)
- TJP1 (tight junction protein 1)
- SEPTIN9 (septin 9)
- DDX60 (DExD/H-box helicase 60)
- HIVEP2 (HIVEP zinc finger 2)
- MICAL3 (microtubule associated monooxygenase, calponin and LIM domain containing 3)
- PCBP2 (poly(rC) binding protein 2)
- BAZ1A (bromodomain adjacent to zinc finger domain 1A)
- TMF1 (TATA element modulatory factor 1)
- VCL (vinculin)
- ATP2B4 (ATPase plasma membrane Ca2+ transporting 4)
- KRT19 (keratin 19)

Decreased expression (100):
GAPDH, NAMPT, PTMA, HSPA5, ASPH, ERO1A, POTEF, TM4SF1, ACTG1, TPT1, DCBLD2, RPL35A, TFG, TMSB10, LMO7, NPEPPS, SLC38A1, RPL34, MARCHF6, S100A10, MAP4K5, S100A6, GPRC5A, RBM39, GARS1,
FAM162A, NUCKS1, RBPJ, DHX9, FAM3C, SCD, GNAS, NFKBIZ, TMEM263, AREG, USP3, KMT2E, CCNL1, RPL8, DHX15, CD2AP, MSMO1, CALM2, CCND1, PTP4A2, FTL, TSC22D2, RPS6, TBL1XR1, SDC4,
ITGB1, RNF145, G2E3, PGK1, TMEM123, CDK17, RPS24, RPS21, EPCAM, RHEB, ATP1B1, MATR3, RPL38, PARD3, DYRK1A, ZFAND3, MAL2, CCNI, WSB1, FXR1, DEK, KPNB1, LY6E, CDC73, CNOT2,
DSCAM, HMGB2, RAD21, QKI, S100A9, TOP2A, KDM3A, CD55, PRRC1, MORF4L1, YBX3, NPC2, WTAP, GNA13, CDC50A, RTN4, ZNF292, SLC25A36, SMURF2, UGCG, RAB1A, STEAP4, SMG7, HP1BP3, VAPA

Gene list: Dabrafenib_NCI-H2347
Dabrafenib perturbation in NCI-H2347 cell line (Tahoe Therapeutics)
